BRD-A18725729_2-[(chloroacetyl)(4-chlorophenyl)amino]-N-cyclohexyl-2-(4-methoxyphenyl)acetamide_VCAP_6.0_h_10.0_um
Homo sapiens, Harmonizome dataset LINCS L1000 CMAP Signatures of Differentially Expressed Genes for Small Molecules

Set type: small molecule perturbation
Association: gene-small molecule associations by differential expression of gene following small molecule perturbation
Measurement: gene expression by L1000 assay

Increased expression (55):
ZFP36, FOSL2, MAFB, GADD45B, KDM3A, HSPA6, INSIG1, FOXO3, SQLE, DNAJB9, CDKN1A, LDLR, ALDOC, DDIT3, BTG1, SLC7A11, HSPH1, HERPUD1, DDIT4, OFD1, GPM6B, GLUL, PPP1R15A, DLK1, VEGFA,
BAG3, IDI1, ADM, SLC25A36, HLA-DQA1, CD55, JUN, NPC1, 1060P11.3, SCD, BEX1, HSPA1A, IER5, MSMO1, TXNRD1, DEPP1, TUBB2B, DHCR7, HMGCS1, PLOD2, SOX4, HMOX1, JMJD6, BNIP3, HSPA8,
NRCAM, CEMIP, DNAJB1, ATF3, THBD

Decreased expression (19):
- ABAT (4-aminobutyrate aminotransferase)
- ACSL1 (acyl-CoA synthetase long chain family member 1)
- ALDH1A2 (aldehyde dehydrogenase 1 family member A2)
- APOD (apolipoprotein D)
- B3GNT1
- CBR3 (carbonyl reductase 3)
- CTSG (cathepsin G)
- DKK1 (dickkopf Wnt signaling pathway inhibitor 1)
- GLRX (glutaredoxin)
- GPER1 (G protein-coupled estrogen receptor 1)
- IFITM3 (interferon induced transmembrane protein 3)
- LGALS1 (galectin 1)
- MME (membrane metalloendopeptidase)
- MYC (MYC proto-oncogene, bHLH transcription factor)
- PDE8B (phosphodiesterase 8B)
- PRKCD (protein kinase C delta)
- RCAN1 (regulator of calcineurin 1)
- S100A9 (S100 calcium binding protein A9)
- ZCCHC24 (zinc finger CCHC-type containing 24)
